Organism: Homo sapiens
Source: Enrichr library Drug Perturbations from GEO
Set type: genes differentially expressed after treatment with a drug or compound
Resource: http://www.ncbi.nlm.nih.gov/geo/

Up-regulated or higher (219):
AAR2, ACTB, ACTG1, ADNP, AHSA1, AHSG, AKAP12, AMBP, AP1G1, APOA1, APOA2, APOE, APOM, ATP5F1E, ATP6V1G1, BCLAF1, BNIP2, BRD2, BYSL, CCL20, CCN1, CCN2, CCNL1, CCT4, CDKN1A,
CKS2, CLK1, CNBP, CNIH1, COPS2, COX6A1, CSNK1A1, CTCF, CXCL8, DDX21, DDX3X, DDX47, DDX5, DHX15, DLK1, DNAJA1, DNAJA2, DNAJB1, DNTTIP2, DRG1, DUSP1, EDN1, EFNA1, EGR1, EIF1,
EIF3H, EIF4A1, EIF4A2, EMC7, EPHA2, EWSR1, F2RL1, FASTKD5, FAU, FGL1, FOS, FST, GADD45A, GCLC, GDF15, GPC3, GTPBP4, H3-3B, HNRNPC, HNRNPR, HSPA1A, HSPA1B, HSPA8, HSPH1, IER2,
IER3, IGFBP1, IP6K2, IST1, ITIH3, KCMF1, KLF10, LAMTOR3, LOC100505584, MAP1LC3B, MAPRE1, MED17, MMADHC, MT1E, MT1F, MT1G, MT1H, MT1HL1, MT1X, MT2A, MYL12B, NACA, NACA4P, NFKBIA, NGRN,
NUP58, ORM1, PPA1, PPP2CA, PPP2CB, PPP2R2A, PRNP, PSMD12, PSMD6, PTRH2, PUM1, RAC1, RAE1, RAF1, RAN, RBM22, RBM39, RNASE4, RNF103, RNF139, RNPS1, RPL13A, RPL13AP6, RPL18, RPL18AP3,
RPL19, RPL21, RPL22, RPL23A, RPL24, RPL27A, RPL28, RPL3, RPL30, RPL32, RPL35, RPL35A, RPL37, RPL38, RPL39, RPL4, RPL6, RPL8, RPLP1, RPS11, RPS13, RPS14, RPS14P3, RPS15, RPS15A,
RPS16, RPS19, RPS27, RPS27A, RPS5, RPS7, RPS9, RRN3, RRN3P2, RSL1D1, RSRC2, RYBP, S100P, SAP18, SAR1B, SAT1, SCAF8, SELENOT, SERINC1, SERPINA3, SERPINE1, SERPINF1, SETD5, SF3B1, SH3D19,
SLC38A2, SMG1P5, SNHG17, SNORA21, SNRPB2, SON, SREK1, SRSF3, STRAP, TAF7, TAGLN, TCERG1, THUMPD1, TM4SF1, TMBIM6, TMEM33, TMEM87A, TMSB10, TOB1, TOP1, TPT1, TRA2B, TRIB1, TRMT112, TTR,
TXNIP, TXNL1, TXNRD1, UBD, UBE2D3, UQCRFS1, USPL1, VAPA, WDR45B, YRDC, YTHDC1, YTHDF1, YTHDF2, ZC3H15, ZFAND5, ZNF207, ZNF263, ZNF274, ZNF410

Down-regulated or lower (381):
AURKAIP1, ATP5MC3, RPL7A, CHPT1, HSPE1, GDI2, RPS27L, RPS20, NEDD8, NME1, RPS25, TRMT5, YIF1A, MTCH1, MCM3, GABARAP, NOL7, ZWINT, TMEM147, EIF4H, PEG10, NDUFS2, POP7, ATP5MF, LOC728825,
APMAP, PSME1, PRMT1, MST1, SEC31B, UQCR10, NHP2, FDPS, MSRB1, HYOU1, MMD, TGFBR3, PGK1, ADSL, ATP1A1, GOT2, CEBPB, OXA1L, DUSP9, SNURF, PRKAR1A, GPX2, HSD17B4, LDHA, PSMB5,
CTSH, SLC25A1, CDIPT, ETFB, PTPRK, ACP1, VKORC1, IRAK1, RTN4, NELFCD, QPRT, ATP5F1B, COX4I1, FARP1, SDHA, H4C3, RPSA, DHRS2, MTHFD2, PABPC4, APEX1, UQCRH, TMA7, CANX, RBX1,
SEC13, ACAT1, ALDH18A1, BNIP3, XRCC5, ECI2, POLR2G, AKR1C1, PON2, COASY, HYAL1, CLIC1, RPL12, FDFT1, TUBB4B, NT5DC2, SERPINA7, SULT1A4, SEC31A, PSMB3, ANXA2, TUBA1B, SORD, HADHB, STOML2,
PSMG1, GTF2IP1, H1-0, POLR2E, SLC25A3, EEF1A1, TGFBI, PTPRO, PDXDC1, HSD17B11, DBI, ARPC2, BAG6, FKBP1A, MAN1A1, SEPTIN9, CAMK2N1, TUBA1C, HDGF, CCNB1, PKD1P1, TPI1, TALDO1, HMGA2, DDB1,
PFN1, APOB, NANS, TPX2, TUFM, CKS1B, EIF2S2, H2AZ1, RRM1, GMPR2, PSMA1, MTHFD1, PAICS, TYMS, TRIM28, NDUFV2, DAD1, TUBG1, PSMC5, MAGED1, WDR12, CDK4, TOP2A, TMEM230, ACLY,
OLA1, JTB, CALM2, HSBP1, FAM162A, DARS1, CAPRIN1, CYB5R3, PSMD2, PGM1, UBA52, BLOC1S5, SNRPD2, NONO, PABPC3, CIAO2B, SOD1, CCNI, BEX3, AGPAT1, HLF, ARF4, CYP27A1, PNRC2, PSME2,
ASGR2, GNG5, CSE1L, SUMO4, DUT, BOLA2B, ANXA4, MIR21, AKR1C2, DCXR, NOMO2, RLIM, ASPSCR1, IDH1, DEK, IL17RB, RRM2, PPIA, HINT1, CERS2, PARK7, KRT18, GLUD1, FBL, NARS1,
EMG1, SOX9, PHF10, ENO1, EIF3CL, ARL6IP1, PCK2, FGG, CPB2, AARS1, SAA4, TCEA1, UQCRQ, PSAT1, GLO1, PSMB6, SEC11A, NUTF2, GPX4, PTDSS1, MANF, HMGB2, VIL1, MEA1, NEU1,
SEC23A, CALR, IMPDH2, ACAA1, MORF4L1, RBBP7, ATRAID, UQCRC1, DHCR24, PCLAF, SULT1A1, MPC1, P4HB, PRDX1, UQCRC2, RELN, PDLIM1, MRPS7, ADH5, U2AF1, CLTC, ITIH2, TUBB, PABPN1, GLUD2,
GINS2, SUB1, SRP9, ACTR2, SEC61A1, HSP90AB1, RPS2, ATIC, OAZ1, MORF4L2, KPNB1, CRYZ, MRPL18, RACK1, EIF6, AGT, IARS2, SULT1A2, PAH, CARHSP1, UBB, ATP5PB, QARS, SLIRP, ARL5A,
ACAT2, PGAM1, CREB3L2, SLC5A6, CS, CCNG1, UGP2, GTF3A, SLC25A5, SPCS1, PRPSAP1, RBMX, MTCH2, ANXA5, GAPDH, NDUFAB1, FKBP3, CPNE1, SLC17A9, HLA-A, CTSA, SEPTIN2, APOH, PTTG1, AHCY,
PRDX3, HNRNPA1P10, SEPHS2, NAE1, NAP1L1, NUDC, ITPA, MDH1, PEBP1, TMEM258, GCSHP5, SCD, MARCKSL1, HNRNPA3, EML4, PKM, NPIPA1, GNAS, AKR1B1, CNPY2, SND1, PRDX6, TMEM14B, ATP5PD, TFRC,
HSD17B12, UBA1, B2M, RANBP1, SELENOP, ASGR1, EEF2, FASN, SLC39A14, GSTO1, HMGN2, PEG3, MYL6, ALDOA, GPI, KDELR2, FABP1, PRMT5, COA3, RHOA, PHB2, DYNLT1, CCT7, POLR2J, PABPC1,
CHCHD2, A1CF, ATP5F1A, NCOA4, ATP5F1C, TUBB3, IARS1, HMGN3, ECHS1, CAPNS1, PCNA, HSP90AA1, HNRNPA2B1, HSPD1, SUMO2, SRM, ATP1B3, RTRAF, PSMB4, TMEM123, SRSF9, AUP1, MYH9, PSMB7, CSNK2B,
GLDC, SNX5, ATP6V0E2, VPS35, PFN2, FN1

Gene list: trovafloxacin 62959 human GSE9166 sample 2623
Study: GSE9166
